Organism: Homo sapiens
Source: Harmonizome dataset LINCS L1000 CMAP Chemical Perturbation Consensus Signatures
Set type: small molecule perturbation
Association: gene-small molecule associations by differential expression of gene following small molecule perturbation
Measurement: gene expression by L1000 assay

Increased expression (24):
AZGP1, ADAM10, GATA3, LUC7L, BUB1, IL17RB, TFF1, HMX1, GABRP, SUV39H1, AOX1, SUGP1, SCGB1D2, PKLR, PDZK1, LALBA, GAPDH, ITGAE, SCGB2A2, HEY2, NSF, ELF5, SCD5, KRT15

Decreased expression (17):
USP7, BMP8A, HMGN5, ZNF669, PRKCQ, LST1, EAPP, NOCT, ITGB1BP1, SLC19A2, LRRC2, ICAM3, NUP85, SLC8B1, CHIT1, DIO2, CTTN

Gene list: BRD-K05098996
